Organism: Homo sapiens
Source: Enrichr library L1000 Kinase and GPCR Perturbations
Set type: genes differentially expressed after knockdown, knockout, mutation or overexpression of the named gene
Resource: https://clue.io/

Up-regulated or higher (300):
MAN1A2, SOCS7, TCN2, GDF11, MTRF1L, IMPG1, ZNF81, MAP3K13, SGSH, H4C7, CABP2, COL19A1, GH2, AZGP1P1, SLC38A7, MEOX2, PAPOLB, GUCY2D, JMJD6, SEMA3D, CYLC2, LOC79015, TRIM46, RAD21L1, TEF,
MTMR10, MR1, PVT1, CHML, CNOT2, BTG4, RBMXL2, LOC729799, FNDC8, NPC1L1, KPNA5, NEUROG2, POM121L2, LPCAT3, CRX, PCDHGA11, FOXD3, ESRRB, ST8SIA2, ACADSB, NACA, UBXN1, MTNR1B, ADRB1, FLJ21369,
ADCY10, PYGO1, IRGC, MAGEB3, SP3P, GRHPR, PRPS1L1, ARMH3, IFNA2, RCVRN, TNP2, SNTB2, HPS1, XCR1, GSC2, SLC6A20, INSRR, ASMTL-AS1, GTPBP1, SETD2, RS1, NOP14-AS1, ZNF460, PDE6C, TRIM3,
NPVF, TAS2R4, WNT1, OR2F2, ZNF609, URB1, GRK4, OR2H2, FBXW10B, CORO7, RPL3, PSKH1, OSGIN2, TRIO, ZNF586, PLEKHA8P1, PTPN9, TGFBRAP1, ADGRV1, MDM2, PPP4R2, AP2A2, RAB9BP1, SLC4A10, KCNC2,
TAOK3, MAU2, TAPT1, PRM2, SRD5A3, RPGRIP1, KNL1, PRDM9, HCRTR1, AGBL3, ENTREP2, EYA3, DRD3, PPIA, PRDM16, KCNC4, PGK2, ZNF80, TAB1, TEX28, SP2, ZNF384, MUSK, CORIN, ELOA2,
SMG7-AS1, PCDHA5, PDLIM5, SSBP2, DCHS1, CHRND, RPL24, NF2, ANKRD7, LOC646934, SCLY, IFNA8, LINC02249, PLA2R1, CDY1, MORC1, TRMT44, ATP7B, ZNF440, JAK3, ACOXL, BTN2A2, OR7C1, MAPK8IP3, ZHX3,
MTMR7, LMF1, GORASP1, GREB1L, SLC4A5, ZNF549, ZNF480, INSL6, TM9SF3, ZNF471, ADAM3A, GRIP1, HBB, LATS1, SOHLH2, CDC14A, FBXW4P1, NAA60, TEX12, ITGB1, OR2F1, GSG1, CASP10, CAPN11, IL2,
RPS16, LINC00837, PEX5, BOK, HCRTR2, DHRS7, TSPAN2, RPL10, CHRNB3, ABCB9, MFAP3L, CAB39L, CLEC16A, PCDHA6, ZNF780B, LLPH, BCL9, IL12RB1, MYEF2, ARFGEF2, HR44, STRN4, TLX2, AVPR2, GCM2,
NPPC, NAG18, LINC00588, ACTL7B, NTN3, RPS2P45, LOC51145, PCDHA2, IVD, TBX1, BTBD7, SCAF8, CAPN10, LMX1B, LOC100287483, LBX1, AGAP2, CCIN, MRPS18C, LOC100127886, FAM193B, GK2, TEX14, VDAC1, FLJ13224,
KLHL35, MYO7B, NAGLU, CACNA1G, PKD2L2, HOXB8, CACNA1E, ZNF254, SPATA31F2P, MSH4, RARS2, LOC400084, LCOR, CHRNB4, VENTXP1, ADRA1D, CASS4, TRAV8-3, ADRA1A, TRPC2, FSCN2, PLA2G2F, AGFG1, NDST1, CHRD,
CRHR2, RPL13A, FOXL1, HOXA6, SHCBP1L, PHF20, ADORA1, CRYGD, VAC14, AVPR1A, PKDREJ, ZNF174, HOXA4, ARHGAP28, CYLC1, FAM135A, OMP, SUPT6H, ZNF821, NFATC4, DELEC1, ARL2BP, NR2E3, SNAPC5, MGC13053,
RPL12, FAM204A, MC3R, PURG, OR2J2, MIP, ASMT, WAS, LRP5L, RPS3A, C2orf72, PIK3R4, CHRNA4, RFPL1, MTMR8, SLC45A2, AKAP4, PMS2P4, TNK2, SMCP, IDUA, CTAGE11P, CRACDL, CACNA1C, INVS

Down-regulated or lower (300):
AAAS, ABI2, ACOT11, ACTB, ACTR5, ACYP1, ADAM20, ADAM5, ADAMTS6, ADCK2, ADH7, AKAP3, ALDOB, AMHR2, ANK1, APOL5, ARMCX4, ARNT, ASIC4, ATAD5, ATF7, ATOH1, AURKAIP1, B4GALNT1, BORCS8,
BRF1, BRME1, C16orf95, C1orf35, C1QL1, C2CD5, CASQ1, CCDC15, CD209, CDK5RAP2, CDKL2, CDX1, CEBPE, CELSR3, CENPO, CEP41, CFAP70, CHRM2, CHRNA2, CHST5, CLASP2, CLDN14, CLTCL1, CLUL1, CMKLR1,
CNGB3, COLQ, COX5B, CPNE3, CPNE6, CRHR1, CROCCP3, CRYAA, CSNK1G1, CST8, CXCR3, CYP11B2, CYP2D6, CYP4A22, CYP4F2, DAGLA, DAO, DBR1, DDR1-DT, DGCR5, DKFZP434A062, DLGAP1, DLX2, DMC1, DNAJA4,
DNM1, DOC2B, DOCK5, DOHH, DPY19L2P2, DUSP26, EFCAB11, EIF5A2, ENOPH1, ERP29, F2RL3, FAM163A, FAM66D, FBXO21, FBXO40, FDPS, FEM1B, FGF6, FLRT1, FLT1, GAST, GDAP1L1, GIPC2, GJC2, GPR50,
GPRIN2, GTPBP3, GVINP1, H1-6, HACL2, HAO2, HAP1, HAUS5, HEYL, HLCS, HNF4G, HR, HSP90AA1, HTR4, ID2B, IFNA14, IFNA17, IGHA1, IGHG1, IGLV4-60, IL11, IL36A, IMPG2, INHBC, INSL5,
IQSEC2, KCNJ5, KCNK10, KCNMB2, KHK, KLF8, KRT36, KRT38, KRT8, KRT83, KRT9, KRTAP1-3, L3MBTL1, LAG3, LARP4B, LDB3, LFNG, LIM2, LLGL1, LMTK2, LOC100093698, LOC100130331, LOC100130741, LOC100507284, LRRC19,
LRRC37BP1, LRRC75B, MADCAM1, MAGEB4, MC2R, MCF2, MED25, MIF, MIR600HG, MIS12, MKRN2, MOGAT2, MRE11, MT1X, MT2A, MUC8, MYOZ3, MYT1, NAGA, NCAPH2, NCKIPSD, NFRKB, NOS1, NPAT, NPHP4,
NPY6RP, NSFL1C, OCRL, ONECUT1, OR1A1, OR1A2, OR2S2, OR52A1, OSGEPL1, PCDHGB5, PDE6H, PDZD7, PELP1, PHF24, PIK3R2, PIN4, PKD1L1-AS1, PLA2G3, POLG, POLR3D, POLR3F, PPIF, PPP1R3A, PRDM14, PRDM5,
PROZ, PRRG3, PRY, PTCRA, PTPRN, PTPRO, RAB6A, RASAL2, RBM48, RBMS2, RECQL4, REEP4, RFXAP, RGSL1, RHO, RIC8B, RIMS2, RIPPLY3, RPA2, RPA3, RPL18, RPL3L, RPS6KA6, S100A5, SCAND2P,
SHOX, SHQ1, SIRPB1, SIRT3, SIRT5, SLC12A3, SLC18A1, SLC18A2, SLC22A6, SLC22A8, SLC25A11, SLC25A30, SLC25A37, SLC26A6, SLC30A3, SLC34A1, SLC39A9, SLC5A2, SLC6A13, SLC7A1, SLCO1A2, SNIP1, SNX13, SNX15, SNX29,
SPINT3, STRN, SUPT3H, TAS2R8, TCF20, TFAP4, TFIP11, TGM5, THAP3, TLX1, TMEM209, TPH1, TRAIP, TRIM10, TRPA1, TRPM6, TSPY1, TTC22, TTC33, TTF1, TUBA1B, TUBA3D, UBA52, UNC93A, USH2A,
USP49, UTP25, VIPR2, WDR4, WNT2B, YIF1B, YY1, ZDHHC4, ZFHX2, ZFP64, ZFPL1, ZMYM1, ZNF157, ZNF215, ZNF221, ZNF235, ZNF250, ZNF286A, ZNF335, ZNF343, ZNF473, ZNF484, ZNF646, ZNF839, ZSWIM1

Gene list: CLK4 knockdown 96h MCF7
